Organism: Homo sapiens
Source: Enrichr library LINCS L1000 Chem Pert
Set type: genes differentially expressed after treatment with a drug or compound
Resource: https://clue.io/

Up-regulated or higher (104):
BHLHE40 GMNN TM9SF1 CPSF7 IGHM ITGB5 ZNRF4 RPAP1 CAB39 HNRNPA3 CBFA2T2 FAM50A CCL5 ATRAID SPAG7 IDH2 CTRB2 CASP5 IGFBP1 MIA2 FEZ2 ANAPC5 FOXM1 B9D2 STK10
CCDC106 ALDH1A3 CLU ZNHIT1 ATP8A1 TANC2 HNRNPH2 ANXA2P1 ZRSR2 ABCA6 AMOT PTK2B CAPN10 ID4 SLC27A3 APOE EHMT1 ARHGAP32 IL22RA1 NAXD CYP2W1 C2CD5 GYG2 EP400 LILRB3
LMF2 FIS1 DLGAP4 ZP2 GAPDH CEP72 CCL17 NOTCH1 RRP8 ASRGL1 XPNPEP2 CEP68 MSH6 DSG2 BATF UCP3 ID3 CD44 ST8SIA3 GCLC GHR ATP1B1 CDHR1 DNAH6 JUN
CREB3L1 ADH5 ITGB6 PTGES PROS1 RGS9 MPC1 ARID4B F11R CDC20 ACSBG1 FDFT1 RAC2 DTX2 POLR1HASP AP1M2 PPFIBP2 ZPBP ZNF839 GYS1 TRIM13 GNG5 HDC ERLIN1 CHRDL1
NR3C1 CACYBP ZNF84 ZNF132

Down-regulated or lower (67):
- AAGAB (alpha and gamma adaptin binding protein)
- ACOX1 (acyl-CoA oxidase 1)
- ACTB (actin beta)
- ANO10 (anoctamin 10)
- ANXA3 (annexin A3)
- APOE (apolipoprotein E)
- APOOL (apolipoprotein O like)
- ARHGAP35 (Rho GTPase activating protein 35)
- ARL1 (ARF like GTPase 1)
- ARMH3 (armadillo like helical domain containing 3)
- ATP2B2 (ATPase plasma membrane Ca2+ transporting 2)
- ATP6V1D (ATPase H+ transporting V1 subunit D)
- ATP8B4 (ATPase phospholipid transporting 8B4 (putative))
- ATXN7L1 (ataxin 7 like 1)
- AVL9 (AVL9 cell migration associated)
- BAZ2A (bromodomain adjacent to zinc finger domain 2A)
- BEND5 (BEN domain containing 5)
- BMP1 (bone morphogenetic protein 1)
- CASKIN2 (CASK interacting protein 2)
- CASP10 (caspase 10)
- CCNC (cyclin C)
- CCT5 (chaperonin containing TCP1 subunit 5)
- CD86 (CD86 molecule)
- CDC6 (cell division cycle 6)
- CENPA (centromere protein A)
- CES3 (carboxylesterase 3)
- CHML (CHM like Rab escort protein)
- CLEC16A (C-type lectin domain containing 16A)
- CNTLN (centlein)
- COL18A1 (collagen type XVIII alpha 1 chain)
- COL4A6 (collagen type IV alpha 6 chain)
- COL5A1 (collagen type V alpha 1 chain)
- CTSD (cathepsin D)
- DAXX (death domain associated protein)
- DEGS1 (delta 4-desaturase, sphingolipid 1)
- DHRS2 (dehydrogenase/reductase 2)
- DRD1 (dopamine receptor D1)
- DUSP3 (dual specificity phosphatase 3)
- EED (embryonic ectoderm development)
- EID1 (EP300 interacting inhibitor of differentiation 1)
- FLJ11292
- FOLH1 (folate hydrolase 1)
- GFI1B (growth factor independent 1B transcriptional repressor)
- GP9 (glycoprotein IX platelet)
- GPX7 (glutathione peroxidase 7)
- GUCY1A2 (guanylate cyclase 1 soluble subunit alpha 2)
- HCG4 (HLA complex group 4)
- HCG4B (HLA complex group 4B)
- HOXD10 (homeobox D10)
- KIFBP (kinesin family binding protein)
- MACF1 (microtubule actin crosslinking factor 1)
- MYL9 (myosin light chain 9)
- NOP14-AS1 (NOP14 antisense RNA 1)
- NR4A2 (nuclear receptor subfamily 4 group A member 2)
- NRSN2 (neurensin 2)
- NRTN (neurturin)
- PTMA (prothymosin alpha)
- RAB31 (RAB31, member RAS oncogene family)
- RETREG2 (reticulophagy regulator family member 2)
- REX1BD (required for excision 1-B domain containing)
- SACK1E (scaffolding CK1 anchoring protein E)
- ST7 (suppression of tumorigenicity 7)
- STAT5B (signal transducer and activator of transcription 5B)
- TGFBR2 (transforming growth factor beta receptor 2)
- TIMM17B (translocase of inner mitochondrial membrane 17B)
- WASHC3 (WASH complex subunit 3)
- ZC2HC1C (zinc finger C2HC-type containing 1C)

Gene list: CPC008 MCF7 24H-ncgc00180994-01-10.0
